Organism: Homo sapiens
Source: Enrichr library LINCS L1000 Chem Pert
Set type: genes differentially expressed after treatment with a drug or compound
Resource: https://clue.io/

Up-regulated or higher (60):
- HADHA (hydroxyacyl-CoA dehydrogenase trifunctional multienzyme complex subunit alpha)
- UBE3B (ubiquitin protein ligase E3B)
- ADRA1A (adrenoceptor alpha 1A)
- C5 (complement C5)
- BBS4 (Bardet-Biedl syndrome 4)
- HNRNPH2 (heterogeneous nuclear ribonucleoprotein H2)
- EP300 (EP300 lysine acetyltransferase)
- P4HA2 (prolyl 4-hydroxylase subunit alpha 2)
- RAD50 (RAD50 double strand break repair protein)
- SMC1A (structural maintenance of chromosomes 1A)
- ELAVL1 (ELAV like RNA binding protein 1)
- HLTF (helicase like transcription factor)
- DDX28 (DEAD-box helicase 28)
- DAP (death associated protein)
- FN1 (fibronectin 1)
- CTBP1 (C-terminal binding protein 1)
- TMEM97 (transmembrane protein 97)
- BCAN (brevican)
- ODR4 (odr-4 GPCR localization factor homolog)
- ALDOB (aldolase, fructose-bisphosphate B)
- AMZ2 (archaelysin family metallopeptidase 2)
- CD93 (CD93 molecule)
- HLF (HLF transcription factor, PAR bZIP family member)
- PHGDH (phosphoglycerate dehydrogenase)
- PTMA (prothymosin alpha)
- C6orf62 (chromosome 6 open reading frame 62)
- TAF1A (TATA-box binding protein associated factor, RNA polymerase I subunit A)
- H2AC11 (H2A clustered histone 11)
- IGHM (immunoglobulin heavy constant mu)
- MELK (maternal embryonic leucine zipper kinase)
- CCND2 (cyclin D2)
- POLG2 (DNA polymerase gamma 2, accessory subunit)
- TMEM258 (transmembrane protein 258)
- APOE (apolipoprotein E)
- ERG (ETS transcription factor ERG)
- FABP5 (fatty acid binding protein 5)
- CIB2 (calcium and integrin binding family member 2)
- APOC4 (apolipoprotein C4)
- ZNF586 (zinc finger protein 586)
- DICER1 (dicer 1, ribonuclease III)
- FOXC2 (forkhead box C2)
- NR0B1 (nuclear receptor subfamily 0 group B member 1)
- CALM3 (calmodulin 3)
- HSP90B1 (heat shock protein 90 beta family member 1)
- NREP (neuronal regeneration related protein)
- HNF4G (hepatocyte nuclear factor 4 gamma)
- ADH5 (alcohol dehydrogenase 5 (class III), chi polypeptide)
- AKAP8L (A-kinase anchoring protein 8 like)
- UBE2C (ubiquitin conjugating enzyme E2 C)
- ANKRD12 (ankyrin repeat domain 12)
- EPOR (erythropoietin receptor)
- EML3 (EMAP like 3)
- DYNC1LI2 (dynein cytoplasmic 1 light intermediate chain 2)
- ERLIN1 (ER lipid raft associated 1)
- PTK2B (protein tyrosine kinase 2 beta)
- ARL4C (ARF like GTPase 4C)
- AURKA (aurora kinase A)
- BSPRY (B-box and SPRY domain containing)
- CCNF (cyclin F)
- HSPH1 (heat shock protein family H (Hsp110) member 1)

Down-regulated or lower (36):
- ACKR4 (atypical chemokine receptor 4)
- ACSBG1 (acyl-CoA synthetase bubblegum family member 1)
- ARHGAP35 (Rho GTPase activating protein 35)
- ASAP2 (ArfGAP with SH3 domain, ankyrin repeat and PH domain 2)
- ASMT (acetylserotonin O-methyltransferase)
- ATF1 (activating transcription factor 1)
- BBS10 (Bardet-Biedl syndrome 10)
- BHLHE40 (basic helix-loop-helix family member e40)
- BMP3 (bone morphogenetic protein 3)
- CARMIL1 (capping protein regulator and myosin 1 linker 1)
- CDC14B (cell division cycle 14B)
- CDK16 (cyclin dependent kinase 16)
- CEP72 (centrosomal protein 72)
- COCH (cochlin)
- COPS7B (COP9 signalosome subunit 7B)
- DLEC1 (DLEC1 cilia and flagella associated protein)
- DTX2 (deltex E3 ubiquitin ligase 2)
- ENPP1 (ectonucleotide pyrophosphatase/phosphodiesterase 1)
- HLA-DRA (major histocompatibility complex, class II, DR alpha)
- HNRNPH3 (heterogeneous nuclear ribonucleoprotein H3)
- IMPDH1 (inosine monophosphate dehydrogenase 1)
- ITGA8 (integrin subunit alpha 8)
- KRT31 (keratin 31)
- LMO4 (LIM domain only 4)
- MFSD1 (major facilitator superfamily domain containing 1)
- NOS3 (nitric oxide synthase 3)
- NRAS (NRAS proto-oncogene, GTPase)
- NRF1 (nuclear respiratory factor 1)
- OGDH (oxoglutarate dehydrogenase)
- PDE4DIP (phosphodiesterase 4D interacting protein)
- PNMA2 (PNMA family member 2)
- PPIA (peptidylprolyl isomerase A)
- TMEM106C (transmembrane protein 106C)
- TMEM230 (transmembrane protein 230)
- TPI1 (triosephosphate isomerase 1)
- ULBP1 (UL16 binding protein 1)

Gene list: CPC012 PC3 6H-BRD-A63583287-10.0
